Gene set: BRD-K79554012_-666_MCF7_6.0_h_10.0_um
Species: Homo sapiens
Database: Harmonizome dataset LINCS L1000 CMAP Signatures of Differentially Expressed Genes for Small Molecules
Set type: small molecule perturbation
Association: gene-small molecule associations by differential expression of gene following small molecule perturbation
Measurement: gene expression by L1000 assay

Increased expression (64):
- 1060P11.3
- AAMDC (adipogenesis associated Mth938 domain containing)
- ADK (adenosine kinase)
- ALDOC (aldolase, fructose-bisphosphate C)
- ALOX5 (arachidonate 5-lipoxygenase)
- ANXA1 (annexin A1)
- APOD (apolipoprotein D)
- ARHGEF2 (Rho/Rac guanine nucleotide exchange factor 2)
- ATP1B1 (ATPase Na+/K+ transporting subunit beta 1)
- BNIP3L (BCL2 interacting protein 3 like)
- BZW1 (basic leucine zipper and W2 domains 1)
- C14orf132 (chromosome 14 open reading frame 132)
- CCL20 (C-C motif chemokine ligand 20)
- CCND3 (cyclin D3)
- CDKN1C (cyclin dependent kinase inhibitor 1C)
- CGRRF1 (cell growth regulator with ring finger domain 1)
- CLU (clusterin)
- CORO1A (coronin 1A)
- CXCL1 (C-X-C motif chemokine ligand 1)
- CXCR4 (C-X-C motif chemokine receptor 4)
- CYP1B1 (cytochrome P450 family 1 subfamily B member 1)
- DHRS2 (dehydrogenase/reductase 2)
- DUSP5 (dual specificity phosphatase 5)
- EDNRB (endothelin receptor type B)
- EIF4A3 (eukaryotic translation initiation factor 4A3)
- FABP7 (fatty acid binding protein 7)
- FAR2 (fatty acyl-CoA reductase 2)
- FOXO4 (forkhead box O4)
- GLRX (glutaredoxin)
- GSTA4 (glutathione S-transferase alpha 4)
- HEBP1 (heme binding protein 1)
- HPCAL1 (hippocalcin like 1)
- HSPA1A (heat shock protein family A (Hsp70) member 1A)
- IDI1 (isopentenyl-diphosphate delta isomerase 1)
- IFI27 (interferon alpha inducible protein 27)
- IL32 (interleukin 32)
- LGALS3BP (galectin 3 binding protein)
- LGMN (legumain)
- ME1 (malic enzyme 1)
- MLF1 (myeloid leukemia factor 1)
- MSN (moesin)
- MVP (major vault protein)
- OPN3 (opsin 3)
- PNMA2 (PNMA family member 2)
- PTGDS (prostaglandin D2 synthase)
- QPCT (glutaminyl-peptide cyclotransferase)
- RPS6KA1 (ribosomal protein S6 kinase A1)
- SAT1 (spermidine/spermine N1-acetyltransferase 1)
- SELENOP (selenoprotein P)
- SELL (selectin L)
- SLC1A1 (solute carrier family 1 member 1)
- SLC2A3 (solute carrier family 2 member 3)
- STXBP1 (syntaxin binding protein 1)
- SYBU (syntabulin)
- SYNE1 (spectrin repeat containing nuclear envelope protein 1)
- TFPI (tissue factor pathway inhibitor)
- TFPI2 (tissue factor pathway inhibitor 2)
- TM4SF1 (transmembrane 4 L six family member 1)
- TRAK2 (trafficking kinesin protein 2)
- TXNDC9 (thioredoxin domain containing 9)
- TXNIP (thioredoxin interacting protein)
- UCP2 (uncoupling protein 2)
- VCAM1 (vascular cell adhesion molecule 1)
- WT1 (WT1 transcription factor)

Decreased expression (46):
ABL1, ADM, ANPEP, ATF5, AUTS2, BID, CA12, CAMK2N1, CPE, CTDSPL, DKK1, DNMT3A, DUSP3, EPB41L4B, EREG, FEZ1, GABPB1, GREM1, H2BC8, IGFBP7, IL1RN, IRAK1, JADE2, KCNJ2, KEAP1,
LOX, NIBAN1, NID1, PDGFA, PLK2, RPL10, SDC1, SENP6, SFRP1, SLC35D1, SMYD2, TFAP2A, THBS1, THY1, TLCD3A, TNFRSF17, TNS3, TP53I3, TRIM13, UBE2J1, ZNF512B
